Endoplasmic Reticulum Protein Composition PMID16615899
Mus musculus, Enrichr library HDSigDB Mouse 2021

Study: PMID:16615899
Set type: gene signatures collected for Huntington's disease research
Resource: https://www.hdinhd.org/

Genes (167):
Aadac, Acsl1, Acsl5, Actr3, Agpat2, Aldob, Amdhd1, Anxa6, Arf1, Arl6ip5, Arpc3, Arpc4, Aspdh, Atl3, Atp2a2, Bcap31, Btf3l4, C4b, Calu, Cand1, Canx, Caprin1, Capza1, Capza2, Cct2,
Cct4, Cct6b, Cfl1, Cnpy2, Comt, Copa, Crip2, Cryz, Ctnnd1, Ctsl, Cyb5a, Cyp2e1, Cyp7b1, Dhcr24, Dhrs1, Dnaja1, Dnajc3, Dpp4, Dynll1, Ebp, Eef1a1, Eef1a2, Eef2, Ehd1, Eif2s1,
Eif4g1, Elovl2, Entpd5, Ephx1, Erap1, Etf1, Faah, Fga, Fgb, Fgg, Fis1, Fkbp8, Fmo1, Fmo5, G3bp1, Ganab, Gc, Glul, Gna11, Gnao1, Gpd1, H6pd, Hacd3, Hagh, Hgd,
Hpx, Hsd11b1, Hsd17b11, Hsd17b12, Hsd17b13, Hsd17b2, Hsd17b7, Hsp90b1, Lasp1, Lman1, Lman2, Mcfd2, Me1, Mttp, Myo1b, Npm1, Nsdhl, Nucleolin, Pa2g4, Pabpc1, Pabpc4, Pcyox1, Pdzk1, Pm20d1, Pon1,
Por, Prdx1, Prdx2, Prdx4, Prkcsh, Ptbp1, Rab10, Rab11b, Rab14, Rab21, Rab35, Rab4a, Rab4b, Rab8a, Rdh16, Rdx, Reep6, Rhoa, Rpl10-ps3, Rpl13a, Rpl27, Rpl30, Rpl31, Rpl35rt, Rpl36,
Rpl5, Rpl6, Rpl8, Rpl9, Rplp0, Rpn2, Rps11, Rps13, Rps15, Rps16, Rps3, Rps8, Rpsa, Rtraf, Scarb1, Sec24a, Sec24d, Sec61b, Selenof, Serbp1, Slc27a2, Slc27a5, Slc2a2, Slc38a3, Snd1,
Srp72, Surf4, Tcp1, Tdo2, Tecr, Tmed10, Tmed2, Tmed7, Tmed9, Tmt1b, Tmx2, Tor1aip2, Ubxn4, Uggt1, Ugt3a2, Vapa, Ybx1
